Organism: Mus musculus
Source: BioGRID ORCS
Library: Brie (mouse) (CRISPRn, knockout, Cas9)
Format: Pool, phenotype screen
Genes scored: 20646
Analysis: MaGeCK
Hit criterion: Score.2 (neg score p-value) < 0.01 OR Score.4 (pos score p-value) < 0.01
Study: Fu X (2019), PMID 31209294

Hits (477):
Smg8, Clasp2, Med23, Tmcc3, Npat, Rab40b, Med26, Dnajc7, Mknk1, Eif3h, Lrrc46, Pradc1, Xrcc2, Faf1, Eif4e2, Wnk3, Vmn2r42, Vipas39, Ubl7, Amer2, Ddx11, Pcdhgc3, Lsm5, Orai1, Pls3,
Btbd35f13, Prpf4, Or5au1, Ccdc40, Bmp15, Erv3, Rasgrp1, Fsaf1, Rras, Pheta1, Tmem231, D630003M21Rik, Topors, Meioc, Akt2, 1700056E22Rik, Sema4f, Hic2, Ly6c2, Cyp3a16, Tas2r104, Hmgb2, Fhl4, Paics, Cacul1,
Pcdhb1, Incenp, Snrpa1, Gucy2d, Cox15, Edaradd, Fam174b, Bpifb2, Bpnt2, Slc23a4, Tbx3, Cd209g, Acsl3, Sptbn4, Mab21l4, Smg5, Gars1, Marchf5, Ube2v2, Spag7, Bptf, Or1e29, Zfpm1, Ccna2, Casp12,
Npy, Cox8a, Eif3g, Adcy3, Nipsnap1, Fam187b, Dars1, Rpl3l, Tubgcp4, Mdfic2, Acvr2a, Sec63, H2-Q1, Sbk2, Stip1, Cysltr1, Camkk2, Prr11, Pggt1b, Cd160, Tspan6, Ccdc15, Rnf24, Slc30a4, Mcl1,
B3gat1, Aatf, Stmn2, Rxfp1, Man2a1, Pdik1l, Ncdn, Cacybp, Gadd45a, Vxn, Synm, Tnk1, Tbc1d32, Gm527, Cyp4a14, Eea1, Or2y3, Camkv, Rad54l2, Tmpo, Prdm15, Eif5b, BRDN0000738361, Vmn1r167, Adam1b,
Rplp1, Nsg2, Trappc9, Rgmb, Usp5, Cfhr1, Taar8b, Sfswap, Rnf32, Vmn1r204, Lrrk2, Usp9x, Saxo6, Tbx18, Asah2, Hdac10, Esp4, Vmn1r82, Caml, Lrp4, Rd3l, Faap100, Ranbp1, Fxyd5, Adck5,
Csrnp2, Or1ad1, Fthl17d, Impact, Etf1, Elovl4, Vmn2r109, Scgb1a1, Sptlc1, Hpcal4, Rpap2, Nsa2, Ptpn21, Defa26, Vmn2r18, Vsx1, Tfrc, Ddhd1, Magi3, Zfp942, Mtif3, Exosc7, Gulo, Aadac, Or10ak8,
Or10ab4, Ffar2, Oga, Hif1a, Clba1, Abcg2, Slc25a15, Arpc3, Mbd3l1, Pinx1, Zdhhc19, Stag3, Hexb, Nav2, Pcgf5, Grap, Slc12a2, Pex10, Shisal2a, Ykt6, Ccdc59, Cdc42ep1, Xrcc6, Cd300ld3, Med21,
Sim2, Tead1, H2ax, Pdcl, Cc2d1a, Hmgcr, Vmn1r219, Actr5, Serinc1, Hspa13, Eif3k, Pabpn1, Snrpg, Sod1, Lsm7, Jak1, Cyp2c70, BRDN0000737834, Gm3411, BRDN0000738160, Ifna7, BRDN0000737398, Mup2, Pde6a, Pnpla7,
Lsm10, Usp14, Gimap4, Gm17019, Tm4sf5, Pyroxd1, Zpr1, Esco2, Nol10, Tinf2, Bysl, Nup153, Wdr62, Fam32a, Bccip, Srsf10, Disc1, Rpusd4, Lcat, Mrps12, Krtap5-20, H2-T23, Cenpn, Mcm4, Ctsd,
Pdxk, Speer4a2, Panx2, Copa, Cetn4, Gpatch3, Cbx5, Or5w12, Wdr74, Spag5, Cbx3, Tor1aip1, Esyt1, Prpf19, Rbm48, Arl2, Ccdc7a, Or10d1c, Ttk, Zrsr2-ps1, Trim30a, Alg8, Pars2, Hspd1, Tasp1,
Speer4b, Lyset, Wbp11, Dusp19, Hbs1l, Mepce, Vmn2r17, Orc3, Acin1, Eef1g, Cnot8, Derl1, Krt90, Clstn1, Tal2, Pdzk1ip1, Tinag, Rpl3, Atp2b1, Sprr1b, Slc22a22, Zfp697, Smad2, Tyk2, Vcp,
Or14a256, Rps11, Sgf29, Dicer1, Cfap298, Gtf3c4, Pramel24, Dnajc18, Emc1, Tnpo3, Psmg1, Dscc1, Vars1, Rrn3, Taf11, Prorp, Arg1, Hyou1, Timm23, Psmc1, Gbp4, Cdk19, Sorcs3, Vpreb3, Dnajb12,
E2f4, Tmem60, Id4, H2ac8, Rab34, Flt3l, Cd2bp2, Pabpc2, Vrtn, Dpp9, Abcf1, Eppin, Arhgap32, Mrpl47, Nup205, H1f3, Baat, Ttc14, Ptpn11, Pias4, Or4l15, Nsrp1, Yae1d1, Or5an10, Tmem19,
Cntnap3, Pola1, Spink13, Sbno2, Sucla2, Kcnj11, Wdr83, Setd2, Epcam, Rcc1, Cenpv, Egln1, Dynlrb1, 4930503E14Rik, Or10x1, Atf4, Mapk1, Anxa2, Gbp5, Pudp, Rundc3b, Hira, Dhx8, Wdr46, Clvs1,
Mmrn1, Drosha, Alpi, Tfe3, Gm13278, Hhatl, BRDN0000737825, BRDN0000738196, Rpl23, Map4k3, Ccl26, Or5h18, Ube2l3, Cideb, Ciao1, Fgfr1, Sumo2, Eif4enif1, Prss46, Ext1, Nr2e1, Mbl1, BRDN0000737804, Apaf1, Hdac2,
Mprip, Sos1, Cmtr2, Casp3, Vmn2r108, Or3a1, Gng12, Glce, Casp9, Arhgef5, Adprm, Psg21, Dcun1d1, Azi2, Gzf1, Phf11a, Irf5, Pla2g1b, Timm21, Tmem163, Mrpl43, Ints11, Eif4a3, Aqp11, Dhrs11,
Hif1an, Tgm3, Klhl5, Samd12, Or10ag2, Gdap1l1, BRDN0000737858, Nxpe5, Tmem260, Serpine2, B3gat3, Slc25a51, Ctse, Aga, Cct4, Zbtb8os, Abca7, Gtf3c1, Sipa1l3, Dact2, Gramd1b, Dnm1l, Klk1b16, Lipt2, Tuba1b,
Tma16, Or8k39, Syngr2, Flcn, Hmgn5, Parg, Hsf5, Clcnka, Vmn2r92, Fam241a, Hinfp, Ptpn2, Acly, Tsc1, Fars2, Tsc2, Rsph9, Trappc8, Arfip2, Ddx21, Pomp, Slc38a2, Uhrf1, Smad7, Grb2,
Frs2, Dnmt1

Screen: Regulators of totipotency in Mouse Embryonic Stem Cell, Dux gene induction
Genes whose KO results in a negative MAGeCK score associated with a significant p-value are depleted in the totipotent population, suggesting they are positive regulators of totipotency.|Genes whose KO results in a positive MAGeCK score associated with a significant p-value are enriched in the totipotent population, suggesting they are negative regulators of totipotency.
Cells: Mouse Embryonic Stem Cell (Embryonic Cell Line)
Setup: Other, 1 Days, Dux gene induction
Phenotype: protein/peptide accumulation
